estradiol_mouse_uterus_GSE23241_ligand:149
Mus musculus, Enrichr library Ligand Perturbations from GEO

Study: GSE23241
Set type: genes differentially expressed after treatment with a ligand
Resource: http://www.ncbi.nlm.nih.gov/geo/

Up-regulated or higher (342):
Gsto1, Cfb, Elob, Try5, Ckmt1, Clps, Cisd1, Cbr2, Mrps28, Atp1a1, Dynll1, Ppp1r14b, H2ac10, Prmt1, Psma5, Mrpl28, Sdhd, Dnajc15, Krt7, Atp5f1b, Grb7, H2aj, Ca2, Birc5, Gmnn,
Ssr2, Prdx2, Lsr, Tubb5, Krt15, Park7, Muc20, Cela3b, Arpc1b, Mal2, Clic1, Ndufs6, Akr1b1, Rpl15, Cnih1, S100a11, Hspa8, Hsp90b1, Atp5pf, Col1a1, Cpa1, Chchd1, Timm13, Hnrnpab, Krt19,
Hint1, Rps26, Rnaseh2c, Pcp4, Ighg3, Mcm5, Pgcka1, Prss3, Bspry, Aldh1a2, Rpl36al, Psma6, Rpsa, Tpm2, Nhp2, Dhcr24, Ube2s, Manf, Txn1, Erp29, Pcolce, Ndufb6, Cyc1, Sprr2f, Serf2,
Wfdc2, Ubl4a, Fdps, Rnf128, Fmc1, Arf4, Serpinh1, Pgam1, Rpl41, Ccnb2, Tmed3, Mcm6, Tmed10, Cacybp, Pomp, Ndufb2, Sparc, Ranbp1, Atp5mc3, Taldo1, Snrpg, Pdap1, Suclg1, Ramp3, Acta1,
Rpn2, Tmsb4x, Uqcrq, Galnt12, Lgals1, Psmb5, Cd24a, Cycs, Hspd1, Morf4l2, G6pdx, Lsm4, Tpi1, Mdh2, Ppib, Vdac1, Sqle, Hspe1, Oaz1, Cox5b, Atp5f1a, Chchd2, Atp5mf, Fbl, Cel,
Ltf, S100a10, Mrpl14, Dctpp1, Uqcc2, Pycard, S100a6, Rasl2-9, Actg2, Col6a4, Col3a1, Cct7, Slc25a5, Rab5if, Cox5a, Dnajb11, Pgk1, Cdc20, Ngfr, Pclaf, Ahsa1, Clca1, Vdac3, Atp5mk, Cela2a,
Krt8, Mrpl12, Ckap4, Tuba1c, Anxa1, Tagln2, Ckb, Cox8a, Atp5mc2, Dbi, Calr, Prxl2a, Amy1, Psmd3, Incenp, Actc1, Romo1, Rbm14, Tagln, Tpm1, Ap1s1, Cops6, Gstp1, Hsp90ab1, Rbm3,
Ndufa9, Pdia3, Rcn3, Bst2, Eif3b, Mrpl20, Krt18, Ran, Ndufa5, Anpep, Clu, Cox7b, Raly, Gng12, Slc40a1, Sec61g, Psmb3, Cox6c, Tnni2, Kif22, Ldlr, Tspan1, Ybx1, Lig1, Gpi1,
Slc35b1, Uqcr10, Rnpep, Psma7, Rbbp7, H2ax, Coa3, Eif3l, Banf1, Tufm, Ddost, Hsp90aa1, Plp2, Cd63, Paox, Bcat1, Mif, C1qbp, Hsph1, Ufc1, Fkbp10, Alyref, Ppa1, Smdt1, Htra1,
Ndufa12, Cpb1, Tpm4, Atp5pd, Erh, Nme2, Cdc37, Nudc, Selenof, H2ac20, Eif5a, Tubb2a, Cldn7, Txnrd1, Mrpl51, H2az1, Col1a2, Nenf, Ldha, P4hb, Slc25a4, Cnn1, Lmna, Pdia6, Pepd,
Dio2, Thyn1, Uqcrc1, Atp5f1d, Serpina1d, Cct2, Atp5f1c, Amy2a5, Surf4, Ctrc, Hmgn1, Hspa5, Coxfa4, Uqcr11, Ndufb7, Rps27l, Krtcap2, Wdr1, Edf1, Hmga1, Atp5po, Rcc2, Hddc2, Eef1g, Rpl22l1,
Cox6a1, Col6a1, Polr2l, Hnrnpa3, Snrpf, Ndufc2, Snrpc, Rpn1, Atp5mc1, Sfpq, Kif20a, Tuba1a, Odc1, Ndufb8, Ndufa1, Krt5, Krt14, Sec61b, Atp5me, Pcna, Sh3bgrl3, Reg1, Atp5f1e, Reg2, Ndufa13,
Ndufb9, Gale, H2ac1, Ppp1ca, Des, Golm1, Ddx39a, Perp, Tmed9, Mrps16, Ifitm3, Creld2, Anp32b, Pnliprp1, Etfb, Naa38, Anxa2, H2ac15, Sem1, Gpx1, Hmgn2, Bcl2l15, Ssr4, Slc39a7, Aldoa,
Erg28, Lum, Psmb6, Psmb4, Sdhb, Crip1, Ebp, Cs, Padi1, Ighg, Ezr, Gps1, Tbcb, 3000002C10Rik, Col5a1, Dpp3, Urah

Down-regulated or lower (258):
Cpe, Rpl17, H2-Ab1, Ier5, Osbpl5, Itgb5, Neat1, Gsn, Kcnj8, Numa1, Pink1, Rpl30, Aldh1a1, Pigt, Use1, Snrnp70, Adipoq, Rps6, Fermt2, Ccdc80, Cfh, Csf2ra, Rspo1, Eef1a1, Chaserr,
Rps5, Ndrg1, Gpsm1, Timp2, Gas6, Srrm2, Fth1, Rarres2, Gm6548, Penk, Ifngr1, Kank3, Ccdc85b, Plxdc2, Rps3, Selenbp2, Cirbp, Zfp503, Zbtb20, Cidec, Prnp, C1s1, Mapk8ip3, Rnase4, Rps27a,
Txnip, Pnrc1, Cnbp, Rps3a1, Lars2, Pls3, Fbxo32, Rps12, Rpl34, Dbp, Igf2r, Rack1, Rps29, Tmem158, Rps8, Pdxk, Cdkn1c, Rps27, Prap1, Pttg1, Rpl9, Ltbp4, Sparcl1, Cavin2, Plekhs1,
Sgce, Rps16, Meis2, Clasrp, Crybg3, Serinc1, Bdh2, Pacsin3, Rplp2, Echdc2, Rgma, Pagr1a, Ddx5, H2-Eb1, Cd83, Rpl19, H2az2, Lemd2, Rpl11, Acbd4, Cd74, Ddx17, Galnt15, Lzts2, Zyx,
Apcdd1, mt-Co2, Eif4a2, Gabarapl1, Gstm1, Timp3, Rps17, Selenbp1, Gata2, Zbtb4, Pgrmc1, Irf2bp2, Pbxip1, Cfd, Mmp11, Fxyd6, Prelp, Lrrc17, Rpl13, Smim48, Abhd4, Gm6607, Hdac5, MARC2, Ifitm1,
H2-K1, Zc3h11a, Rps14, Cox7a2l, Rin2, Lyz1, Tbx3, Rsrp1, Igfbp7, Rpl7, Sun1, Akap12, Pura, Rpl8, Pdgfrb, Uba52, Matn2, Arhgef25, Tgfbi, Tpt1, Apoe, Chchd10, Rgs2, Rpl18a, Sun2,
Dusp26, Il6st, Zfp36l1, Cxcl12, C1ra, Nedd4, Rps4x, Rpl38, Gas5, Fam168b, Rps7, Sfrp2, H3f3b, Rps21, Rps15, Srsf5, Fau, Rplp1, Son, H2-T23, H2-Q2, Pdzrn3, Laptm4a, Map1lc3b, Ctss,
Rps18, H3c14, Esr1, Hdc, Cbx7, Cxcl14, Slc7a8, Rpl5, Rps9, Mt2, Cldn5, Igfbp6, Pcmtd1, Rpl37a, Thy1, Rps13, Rpl36a, Itm2b, Xist, Haus4, Mgp, Fhl1, Ik, Sqstm1, Pamr1,
Rps28, Ppp3ca, Rpl23a, Inmt, Csnk1e, Rpl26, Efemp1, Impact, Eif3h, Eeig2, Fbln1, Rabac1, Mfge8, Rdm1, Fabp4, Aqp1, Fzd1, Alb, Rps20, Fgl2, Ndrg2, Moxd1, Fam193b, Rbm5, Mamdc2,
Plat, Rpl12, Ctsl, Cst3, Selenop, Rpl22, Btg1, Plekho1, Zcchc7, D10Bwg1070e, Htra3, Rps23, Gstm3, Lims2, Serinc3, Serping1, Mgrn1, Rpl27, Rpl39, Aldh6a1, Hnrnph1, Lyz2, CCL21C, Dazap2, Slco2b1,
Dcn, Acot1, Ldhb, Ccn2, Igfbp3, Plpp3, Ubb, Nbl1
